Set: Combination Menin-Mll1 Inhibition Flt3 GSE149049 1
Species: Homo sapiens
Database: Enrichr library RNAseq Automatic GEO Signatures Human
Study: GSE149049
Set type: genes differentially expressed between conditions of a GEO RNA-seq study

Up-regulated or higher (250):
ADA2, TRERF1, CDK14, ADAMTS5, CCNA1, HAL, RALGAPA2, GAPT, IL17RE, SLCO3A1, REXO1L6P, NFAM1, KRT23, RET, AL078584.1, CEBPD, TMTC2, AOAH, PTAFR, PRG2, CFP, SIGLEC11, OLIG1, TMEM170B, PLXND1,
NCOA4, PTPRE, SIGLEC14, NOD2, NLRP1, RIN2, SLC8A1, KCNE3, RELL1, TSPOAP1, PLEKHG3, EPHB6, NEIL3, MNDA, TESC, IL16, CXCL8, GRAMD1B, CEACAM4, MLKL, ANXA1, RHOU, VAT1, PDE4B, TAGAP,
RGS18, SPNS3, CAT, ADGRE4P, QSOX1, CD101, HIPK1, RASGRP4, TLR2, TREM1, MTARC1, NCF2, NBPF19, STARD5, AIF1, RAB27A, SIRPD, BPI, C11orf21, THBS4, S1PR3, SWAP70, NFE2, PRLR, CYP4F3,
ZNF438, CD14, PDLIM2, B4GALT5, LOXHD1, NAV3, MSRB1, HDAC4, S100A9, ADGRA2, FCAR, MCEMP1, SIGLEC10, TRGC2, PDE4D, PRAM1, EPHA1, MEFV, ACSM3, CRISPLD2, ENC1, ETS1, CPVL, DYSF, ARRB2,
TSPAN14, FCGRT, IRS2, SIRPB2, MAP3K5, ADGRE1, KCTD12, SERPINB1, SLC35F1, MLC1, CR1, DGKG, OSCAR, ERN1, TRGC1, ABTB2, ZNF467, CACNA2D3, HOMER3, TENT5A, CREG1, HIPK2, PSTPIP1, KCNJ2, DMXL2,
S100A8, SYK, RAB37, TNFSF13B, DRAM1, AZI2, SERPINB10, EMILIN2, SLC22A4, PRICKLE1, VIT, RP11-403I13.4, CD244, PRKCA, NAIP, C3AR1, PILRA, CEBPE, DAPP1, DISC1, ITGB7, FYB1, OTULINL, PIP4P2, CA2,
CAPN2, ADRB1, AGTRAP, NHSL2, BTG1, ADAMDEC1, ADRB2, SESN3, FRMD3, FCGR1A, HLA-A, PRRT4, RASSF4, ANKRD22, CHI3L1, SERPINB8, CORO2A, TDRD9, REXO1L1P, SLC36A1, RP11-848G14.5, SLC2A6, RAB32, TLR6, CILP2,
LRRK2, LILRA2, CD36, PTX3, CTSD, TP53BP2, ARID5B, IRX3, TFEC, SERPINB2, CDC27P1, CITED2, ANPEP, OR52K3P, MEGF9, CX3CR1, ST3GAL6, ORM1, FGR, MAPK14, F13A1, PRKCB, MPO, TLR4, MSRB3,
LYPD8, TGFBR2, SMARCD3, THEMIS2, CD93, IPCEF1, SLC22A15, HP, BCL6, TSHZ3, PADI4, ABCA1, GLIPR2, ROS1, ELANE, C1orf162, SLA, CES1, SORL1, RIPOR2, SIRPB1, BST1, TMEM71, IL10RA, PTGER2,
PLAC8, NLRC5, RNASE2, TRHDE, DPYD, FAM110B, CD84, ITGB2, MS4A3, RNASE3, CLEC12A, MMP25, CLTCL1, THBD, TNFRSF14, PADI2, FAM124A, BASP1, CCR2, CYBB, SERPINA1, LYZ, DUSP6, MGAT4A, HK3

Down-regulated or lower (250):
A2M, ADAMTS10, ADAMTS14, ADM2, AJUBA, ALDH1A3, ANGPT1, ANKH, ANKRD18B, ANXA2R, AQP3, ARHGAP44, ARHGEF12, ARRDC4, ASNS, ASPNAT, ATP10A, AXL, BATF3, BCL2, BDNF, BHLHE40, BTG2, C1orf198, C3orf80,
CAMKK2, CAVIN1, CBS, CCN2, CCND2, CCR6, CD109, CD180, CD276, CD38, CD70, CD80, CD9, CDC42EP1, CEACAM21, CENPV, CEP170B, CGAS, CH507-9B2.1, CHAC1, CISH, CLIP2, CNOT6L, CNTN4, COL27A1,
COL8A2, CPEB2, CSPG4, CSPG4P13, CTH, CTSH, CUX2, CYP27A1, DACH1, DACT3, DDIT4, DDN, DENND11, DHRS3, DKK2, DLL1, DMWD, DNAJC1, DNM1P51, DOCK6, DUSP14, DUSP7, DYNC1I1, EEF1A2, EFNA5,
EGR3, ENPP2, EPB41L1, FBXO17, FHL1, FLNB, FLT3, FOXO3B, GALM, GARS1, GGA2, GGT1, GJA3, GOLGA8M, GOLGA8N, GOLGA8Q, GPT2, HEG1, HELZ2, HIC1, HLA-DMA, HLA-DRA, HLA-DRB1, HMX2, HOXA3,
HOXA5, HOXA6, HRC, ICAM1, ICAM5, ICOSLG, IFI16, IFIT2, IFIT3, IGKC, IL12RB2, IL15RA, IL21R, IL2RA, IL3RA, IL4I1, IL7R, INHBA, IRAG2, ISYNA1, ITGA6, ITGB5, JAG2, JCAD, JPH2,
JUND, KCNG1, KCNMA1, KCNN2, KSR1, LIMA1, LTK, MAP1A, MEF2C, MEGF10, MEIS1, MELTF, MIR1915HG, MYBPH, MYL9, MYO6, NAB1, NAB2, NBL1, NCAM2, NCS1, NFATC1, NIPA1, NKD2, NMUR1,
NOG, NTRK1, OCSTAMP, OPN3, OSM, P2RX5, PAK3, PBX3, PCDHGC3, PDE4A, PDGFA, PDLIM1, PDP2, PHF10, PHKA1, PIM1, PKDCC, PLAUR, PLD6, PLXNA1, PLXNC1, PMP22, PPARD, PPP1R3G, PRDX1,
PRNP, PROB1, PRR5L, PSAT1, PSPH, PTK2, PTP4A3, PTPN3, RAB6B, RBM17, REEP3, RFTN1, RGS16, RHBDL3, RHOBTB3, RP11-495P10.9, RRAD, RUNX2, S1PR2, SAMD11, SARS1, SATB1, SDC2, SEL1L3, SENP6,
SERPINE1, SESN2, SHOX2, SKIDA1, SKIL, SLC12A4, SLC13A3, SLC2A5, SLC39A14, SLC3A2, SLC45A3, SLC6A12, SLC7A5, SLC9A7, SLITRK6, SMIM3, SOCS2, SPATA13, SPIB, SRPK3, STC2, STS, SUN1, TBC1D16, TBL2,
TCF12, TEC, TERT, TES, TGM2, TMEM221, TMEM255A, TNFAIP3, TOX, TRAC, TRIB3, TRIM16, TRPV3, TTC28, USP22, VAT1L, VEGFA, VLDLR, WARS1, WNK1, WNT10B, XIRP1, ZFP36L1, ZNF286A, ZNF521
